# EPHA3 knockdown 96h HCC515

Organism: Homo sapiens
Source: Enrichr library L1000 Kinase and GPCR Perturbations
Set type: genes differentially expressed after knockdown, knockout, mutation or overexpression of the named gene
Resource: https://clue.io/

Up-regulated or higher (300):
CYP3A43, SELE, H1-10, EPB41L4A, MAP2K5, CEP152, MMP27, SGCE, HSPB1, CSNK1D, TAAR2, ZYX, AURKC, EPB41L5, ASL, HECW1, POU3F4, AP1S2, TP53I11, LOC145678, SLC16A5, RHEB, NEUROD4, DEF6, ATXN7L1,
APAF1, FAS, PNRC1, C9ORF38, GOLGB1, CLN6, SMPD1, OGFOD2, DNAAF1, STAU2, SPARCL1, CPEB3, CXXC1, HOXA4, HGC6.3, H4C13, NKX2-8, ELP6, MLLT3, CTAGE1, PPARA, FCN3, H2AC17, TMOD2, ZNF117,
MS4A5, YWHAZ, NXF3, PBX2, SPN, AGGF1, RIPOR2, EPO, KIF26B, SAA3P, GHR, SPI1, SIGLEC5, TMEM47, CUTC, CUX1, ADRA1A, PEX10, OCEL1, SNTG2, HPCA, PLXNB1, CYSLTR2, LOC644450, ARMC9,
PDE6B, DNAJB12, SNRNP70, HDAC6, SCT, ERC1, H3C11, INTS1, TNK1, ZNF132, SUPT6H, H3C2, CAB39, ETAA1, MAU2, ZNF225, TRPC5, DCC, HCRTR1, HDAC4, CEP135, MINDY2, KIDINS220, GLE1, NEO1,
QPCTL, ZNF391, TRGV5, CGREF1, PDE1B, EPB41L1, GSE1, LINC00474, IGBP1, INHBE, DCAKD, H3C8, HMG20A, CEBPA, ASAP3, SCRN3, CRYGC, TAOK2, TIGD6, ASAH1, LOC399904, LIG4, ADAP1, MRTFA, PIK3R3,
OR11A1, RPL6, ARRB1, ITPA, MFF, BRCC3, SLC25A14, QTRT1, MLL4, RHBG, ZBED8, VWA7, SCIN, BPESC1, TBC1D19, USP22, RAP1GAP2, RASA3, MTMR8, CTIF, TAF1, GUCA1B, RPS2P45, EYA1, HSP90AB1,
TSPAN32, LOC202181, TUBB1, NDUFAF5, CYP2U1, RELN, PSORS1C1, SLC10A3, ZNF287, WRNIP1, DAXX, CPLANE2, CDKL5, HMBOX1, CTSD, ZNF33B, COL4A3, GAS8-AS1, PVT1, ARFRP1, HERC2, HERC2P3, ABCC3, SLC43A3, NDEL1,
LPL, ICMT, HEMK1, TAS2R7, PCMT1, ACVR2B, PSCA, MTNR1A, GUCY1A2, OR7E24, KCNH6, ATP6V0E1, DMP1, PPEF2, HES2, SLC39A9, OR3A2, MGAT4A, EPHA7, ADARB2, ZFPL1, GNL3L, PIM2, UGGT1, PIK3C2B,
CTDSPL, PLLP, GNAS, PIK3C3, CDHR1, GLO1, CFAP410, ZKSCAN8, SNHG3, SPACA1, COL8A1, PHF3, PMS2P1, PSG11, EIF2S2, CNGB3, SLC9A7, PFKL, COL2A1, AVPR1B, ICE2, HNRNPUL2, LMAN1, MRPL18, SMIM14,
TBX4, LRRC3, SLC48A1, NOP16, CDH15, EEF1AKMT2, CUL7, TMBIM4, C3AR1, RPS29, TMEM259, HCG4, SZT2, TBCD, TUBGCP5, FBXL18, PIGC, HDLBP, TLX2, MAGEA8, GOLGA2P5, B3GNT3, CDKL3, MUC1, LATS1,
LTF, SLC12A4, RAP2B, PNMA2, UNC5C, TFCP2L1, PBXIP1, XYLB, XPNPEP1, ZNF780B, LOC100507164, DKFZP547G183, MYCNOS, CFAP46, GRIK5, IKZF1, PKD2L2, SPEF1, LINC00328, PDE3B, SAMD9, AP4E1, SLITRK2, TIMM17A, CCDC144A,
CSPP1, TIMM10B, ARHGAP22, DGKE, ZFP69B, TUBBP5, POLM, ABCC9, ALS2CL, PCTP, NISCH, SSTR1, ALDOC, BCKDHA, H2BC15, GPR75, BCL3, PVRIG, FLAD1, BCL2L1, FAM182B, BRD8, CPN1, ZNF141, FBXL8

Down-regulated or lower (300):
CACNA1E, CERS2, ANXA2, PRRG1, CETN1, LRRC20, H3C7, GCGR, PSMA1, SPART, KEL, LGALS13, ELAC2, TRMO, CARD14, LRRC8E, GSTCD, C10orf88, ADCY1, ETV7, EXOC6B, TPTE, KRT32, BIRC5, TNFSF11,
IL3, RPL23A, RAI14, LHX5, STEEP1, ZNF430, LOC729799, MRTO4, CHST12, DLGAP2, INPP5J, MRNIP, LIM2, TAGLN3, KLHL20, DPP6, POLR2B, ENPP4, NPAP1, TDP2, SH3BGR, TAF5, MGC4859, MED28, IL21,
KCNK7, KDM4C, CCDC102B, GFOD3P, ZNF674, SCNN1D, MYBPC3, OCA2, AAK1, PCDHB3, PRELID3A, CLEC2D, PHKG1, CNTNAP2, FOXN1, NDUFS4, YJU2B, SLC38A7, NRF1, GDF15, NDUFA9, MAPK4, ADAM19, PDX1, TRIM48,
SIX5, OSBP, OLAH, EVPL, C1orf216, ERCC5, PSMD2, MORC1, ZMIZ2, SYNGR3, SDHAF3, ANAPC10, SALL2, CLEC16A, ANXA13, DERL2, KSR1, ABRAXAS2, KCNJ2, AMHR2, DZIP3, NR0B1, BRS3, IL22, CDKN2D,
SERPINI2, IFNA7, POLB, NFAT5, MAP7D1, TRPA1, STAMBPL1, LOC100130741, RPL41, RAMP3, BRF1, LINC00837, NAA16, UIMC1, FKBP4, NEMP1, MYH6, PPP4R3B, TRPC7, NHLH1, INVS, LOC80054, H2BC4, MIPEP, MTMR11,
CTPS2, SNTB2, NTSR1, MFAP3L, KXD1, RPS14, TMC7, DTNB, RERE, LSG1, NPHS2, BORA, GJB4, BTRC, MATN4, SLC26A4, CDH18, MRPS28, CYP2A13, ASIC3, GBP1, EDA, CACNA1I, CCDC69, FANCE,
RBP3, ALG13, STAG1, PTGER1, TRBC1, PRKG2, ACSF2, STAT1, SLC6A7, EYA2, HTT, CHPF2, PHF20L1, ZBTB43, TM2D3, CD44, IL2, FGFR2, RAB5IF, POU6F1, STK11, MAGED1, MYH15, MAPKAPK2, MOG,
RND1, ZZEF1, MED4, NRDE2, NCBP3, PGAP4, CYP7B1, CDK5R1, GJB1, FEN1, GLRA2, TBL3, GFI1, TRAC, NDFIP1, FAM13C, DIAPH1, RPL27, CD6, SMG8, EEF1E1, PARVB, CDC25A, ZNF322P1, TBX2,
UXS1, KIAA0232, TPGS2, ZFP37, OTOF, CLK3, CRYGA, SYT5, KRT8P12, KCNAB3, TUSC2, IRF5, HLA-C, TRPM6, SIK3, JPH2, PEA15, KCNJ14, IRF2, DKFZP434A062, H4C7, MEAK7, ZNF358, CHRNA10, INS,
POU1F1, MT4, MICAL2, VPS37C, CHRNE, ADAMTSL2, AP1AR, NOP14-AS1, ST3GAL2, OGG1, NDUFV2, CEACAM3, COX5B, MICOS10P1, COL3A1, KIAA0408, ROBO4, TCL1A, DNAJC22, CNTNAP1, CES1P1, TULP2, IGFBP2, MAP2K4, TG,
GON4L, SEMA6D, DDX31, ENOPH1, ISCA1, PIDD1, ZBTB25, HLA-A, RNH1, FGF16, TFAM, TOLLIP, NUP42, RSPH6A, ACTR5, PRSS1, ITGA2, UBE2I, SLC26A1, ACE, FUT5, SERTAD2, RPS10, RADX, TSKS,
HEMK2, ADPRH, ALK, AGAP1, CEP83, CUEDC2, GPR3, IL4, SLC2A4, GLA, OGN, CD151, CCKAR, BEND5, RGSL1, SCG2, SFRP4, BMP2K, SPRY4, SLC9A3, FAM131A, MICALL1, FIP1L1, KLHL18, HIF1AN
